Organism: Homo sapiens
Source: Enrichr library LINCS L1000 Chem Pert
Set type: genes differentially expressed after treatment with a drug or compound
Resource: https://clue.io/

Up-regulated or higher (42):
- BASP1 (brain abundant membrane attached signal protein 1)
- BCL6 (BCL6 transcription repressor)
- CCNG2 (cyclin G2)
- CD9 (CD9 molecule)
- CDKN1A (cyclin dependent kinase inhibitor 1A)
- CERK (ceramide kinase)
- DCN (decorin)
- DDX17 (DEAD-box helicase 17)
- ETV5 (ETS variant transcription factor 5)
- FABP4 (fatty acid binding protein 4)
- FADS3 (fatty acid desaturase 3)
- FBLN1 (fibulin 1)
- GDF15 (growth differentiation factor 15)
- GJA1 (gap junction protein alpha 1)
- GLRX (glutaredoxin)
- GLS (glutaminase)
- GREM1 (gremlin 1, DAN family BMP antagonist)
- GSTZ1 (glutathione S-transferase zeta 1)
- H2AC6 (H2A clustered histone 6)
- H2BC12 (H2B clustered histone 12)
- H2BC12L (H2B clustered histone 12 like)
- H2BC5 (H2B clustered histone 5)
- HOOK2 (hook microtubule tethering protein 2)
- IFI6 (interferon alpha inducible protein 6)
- IFITM1 (interferon induced transmembrane protein 1)
- IRF7 (interferon regulatory factor 7)
- ISG15 (ISG15 ubiquitin like modifier)
- ISG20 (interferon stimulated exonuclease gene 20)
- LGALS1 (galectin 1)
- MAPT (microtubule associated protein tau)
- MTUS1 (microtubule associated scaffold protein 1)
- MX1 (MX dynamin like GTPase 1)
- PEG10 (paternally expressed 10)
- PLCB1 (phospholipase C beta 1)
- PRAF2 (PRA1 domain family member 2)
- PRR15L (proline rich 15 like)
- RFX5 (regulatory factor X5)
- S100A4 (S100 calcium binding protein A4)
- SAT1 (spermidine/spermine N1-acetyltransferase 1)
- SLC1A1 (solute carrier family 1 member 1)
- TRIM2 (tripartite motif containing 2)
- TUBA1A (tubulin alpha 1a)

Down-regulated or lower (48):
- ADRB2 (adrenoceptor beta 2)
- AIF1 (allograft inflammatory factor 1)
- AKR1C3 (aldo-keto reductase family 1 member C3)
- ANXA1 (annexin A1)
- ARHGEF6 (Rac/Cdc42 guanine nucleotide exchange factor 6)
- BAG2 (BAG cochaperone 2)
- BLMH (bleomycin hydrolase)
- BTG3 (BTG anti-proliferation factor 3)
- CD14 (CD14 molecule)
- CD44 (CD44 molecule (IN blood group))
- CD69 (CD69 molecule)
- CLIC2 (CLIC family member 2)
- CLU (clusterin)
- CRISP3 (cysteine rich secretory protein 3)
- CXCL3 (C-X-C motif chemokine ligand 3)
- CYP1B1 (cytochrome P450 family 1 subfamily B member 1)
- DBF4 (DBF4-CDC7 kinase regulatory subunit)
- DKC1 (dyskerin pseudouridine synthase 1)
- EFHD1 (EF-hand domain family member D1)
- GBP1 (guanylate binding protein 1)
- GLUL (glutamate-ammonia ligase)
- HMGB2 (high mobility group box 2)
- IFRD2 (interferon related developmental regulator 2)
- IGFBP3 (insulin like growth factor binding protein 3)
- IGL (immunoglobulin lambda locus)
- ITM2A (integral membrane protein 2A)
- LSM6 (LSM6 homolog, U6 small nuclear RNA and mRNA degradation associated)
- LTF (lactotransferrin)
- MAFB (MAF bZIP transcription factor B)
- MCM7 (minichromosome maintenance complex component 7)
- PDGFC (platelet derived growth factor C)
- PLAC8 (placenta associated 8)
- PLBD1 (phospholipase B domain containing 1)
- POLR3G (RNA polymerase III subunit G)
- PYCR1 (pyrroline-5-carboxylate reductase 1)
- RASA4 (RAS p21 protein activator 4)
- RFC4 (replication factor C subunit 4)
- RPIA (ribose 5-phosphate isomerase A)
- RPS5 (ribosomal protein S5)
- S100A9 (S100 calcium binding protein A9)
- SAMSN1 (SAM domain, SH3 domain and nuclear localization signals 1)
- SLC39A8 (solute carrier family 39 member 8)
- SLC5A6 (solute carrier family 5 member 6)
- SPR (sepiapterin reductase)
- SYNCRIP (synaptotagmin binding cytoplasmic RNA interacting protein)
- TMEM176A (transmembrane protein 176A)
- TMEM176B (transmembrane protein 176B)
- TREM1 (triggering receptor expressed on myeloid cells 1)

Gene set: LJP005 MCF10A 24H-XMD16-144-1.11
